Screen: Increased/decreased resistance to virus in Huh-7.5, Virus: SARS-CoV-2  (Severe acute respiratory syndrome coronavirus 2)|37ºC 0.1 MOI
Species: Homo sapiens
Database: BioGRID ORCS
Description: KO of genes with a positive z-score show enriched sgRNA levels in the presence of SARS-CoV-2, suggesting loss of the gene are confers resistance against viral-induced cell death|KO of genes with a negative z-score show depleted sgRNA levels in the presence of SARS-CoV-2, suggesting loss of the gene sensitizes cells to viral-induced cell death
Cells: Huh-7.5 (Huh-7 Cell)
Setup: Virus Exposure, 5 Days, Virus: SARS-CoV-2  (Severe acute respiratory syndrome coronavirus 2)|37ºC 0.1 MOI
Phenotype: response to virus
Library: Brunello (human) (CRISPRn, knockout, Cas9)
Format: Pool, positive and negative selection
Genes scored: 19364
Analysis: MAGeCK-MLE
Study: Schneider WM (2020), PMID 33382968

Hits (147):
- MBTPS1 (membrane bound transcription factor peptidase, site 1): Z-score 7.83
- SLC35B2 (solute carrier family 35 member B2): Z-score 7.77
- RIC1 (RIC1 partner of RAB6A GEF complex): Z-score 7.34
- MBTPS2 (membrane bound transcription factor peptidase, site 2): Z-score 6.79
- VAC14 (VAC14 component of PIKFYVE complex): Z-score 6.48
- DHX36 (DEAH-box helicase 36): Z-score 6.4
- TMEM106B (transmembrane protein 106B): Z-score 6.18
- EXT2 (exostosin glycosyltransferase 2): Z-score 6.15
- EXTL3 (exostosin like glycosyltransferase 3): Z-score 6.01
- SREBF2 (sterol regulatory element binding transcription factor 2): Z-score 5.95
- SCAP (SREBF chaperone): Z-score 5.85
- COG4 (component of oligomeric golgi complex 4): Z-score 5.83
- MED15 (mediator complex subunit 15): Z-score 5.48
- SELENOI (selenoprotein I): Z-score 5.43
- EXT1 (exostosin glycosyltransferase 1): Z-score 5.43
- EP300 (EP300 lysine acetyltransferase): Z-score 5.2
- XYLT2 (xylosyltransferase 2): Z-score 5.15
- HS2ST1 (heparan sulfate 2-O-sulfotransferase 1): Z-score 5.02
- HIRA (histone cell cycle regulator): Z-score 4.97
- CSNK2B (casein kinase 2 beta): Z-score 4.97
- RGP1 (RGP1 partner of RAB6A GEF complex): Z-score 4.96
- B4GALT7 (beta-1,4-galactosyltransferase 7): Z-score 4.9
- TMEM41B (transmembrane protein 41B): Z-score 4.85
- TADA1 (transcriptional adaptor 1): Z-score 4.7
- EXOC2 (exocyst complex component 2): Z-score 4.66
- RTCB (RNA 2',3'-cyclic phosphate and 5'-OH ligase): Z-score 4.65
- DCPS (decapping enzyme, scavenger): Z-score 4.62
- B3GALT6 (beta-1,3-galactosyltransferase 6): Z-score 4.57
- TAF6L (TATA-box binding protein associated factor 6 like): Z-score 4.54
- NDST1 (N-deacetylase and N-sulfotransferase 1): Z-score 4.51
- UBE3D (ubiquitin protein ligase E3D): Z-score 4.4
- TOM1 (target of myb1 membrane trafficking protein): Z-score 4.34
- MGAT1 (alpha-1,3-mannosyl-glycoprotein 2-beta-N-acetylglucosaminyltransferase): Z-score 4.29
- HEMK2 (HemK methyltransferase 2, ETF1 glutamine and histone H4 lysine): Z-score 4.29
- MED23 (mediator complex subunit 23): Z-score 4.18
- B3GAT3 (beta-1,3-glucuronyltransferase 3): Z-score 4.14
- COG2 (component of oligomeric golgi complex 2): Z-score 4.13
- COG7 (component of oligomeric golgi complex 7): Z-score 4.13
- COG8 (component of oligomeric golgi complex 8): Z-score 4.1
- PYROXD1 (pyridine nucleotide-disulphide oxidoreductase domain 1): Z-score 4.1
- COG3 (component of oligomeric golgi complex 3): Z-score 4.07
- TRIM28 (tripartite motif containing 28): Z-score 4.07
- PCYT2 (phosphate cytidylyltransferase 2, ethanolamine): Z-score 4.06
- RASL10A (RAS like family 10 member A): Z-score 3.99
- PDS5B (PDS5 cohesin associated factor B): Z-score 3.95
- LCMT1 (leucine carboxyl methyltransferase 1): Z-score 3.94
- MED24 (mediator complex subunit 24): Z-score 3.9
- EXOC1 (exocyst complex component 1): Z-score 3.9
- WDR73 (WD repeat domain 73): Z-score 3.88
- RAB6A (RAB6A, member RAS oncogene family): Z-score 3.83
- DOHH (deoxyhypusine hydroxylase): Z-score 3.76
- PPP2R2A (protein phosphatase 2 regulatory subunit Balpha): Z-score 3.59
- TMED2 (transmembrane p24 trafficking protein 2): Z-score 3.59
- SRSF5 (serine and arginine rich splicing factor 5): Z-score 3.58
- PGGT1B (protein geranylgeranyltransferase type I subunit beta): Z-score 3.56
- CTSL (cathepsin L): Z-score 3.55
- DDX1 (DEAD-box helicase 1): Z-score 3.54
- KCNJ4 (potassium inwardly rectifying channel subfamily J member 4): Z-score 3.47
- MED16 (mediator complex subunit 16): Z-score 3.42
- RAB10 (RAB10, member RAS oncogene family): Z-score 3.41
- LUC7L2 (LUC7 like 2, pre-mRNA splicing factor): Z-score 3.4
- INTS13 (integrator complex subunit 13): Z-score 3.34
- CARD10 (caspase recruitment domain family member 10): Z-score 3.32
- BABAM2 (BRISC and BRCA1 A complex member 2): Z-score 3.31
- CABIN1 (calcineurin binding protein 1): Z-score 3.31
- EXOC4 (exocyst complex component 4): Z-score 3.3
- BRAT1 (BRCA1 associated ATM activator 1): Z-score 3.23
- EGLN1 (egl-9 family hypoxia inducible factor 1): Z-score 3.21
- PPP2CA (protein phosphatase 2 catalytic subunit alpha): Z-score 3.18
- MSMO1 (methylsterol monooxygenase 1): Z-score 3.18
- TM9SF3 (transmembrane 9 superfamily member 3): Z-score 3.15
- GDI2 (GDP dissociation inhibitor 2): Z-score 3.12
- VRK1 (VRK serine/threonine kinase 1): Z-score 3.12
- ATP2C1 (ATPase secretory pathway Ca2+ transporting 1): Z-score 3.12
- SLC30A1 (solute carrier family 30 member 1): Z-score 3.12
- CSK (C-terminal Src kinase): Z-score 3.12
- DEGS1 (delta 4-desaturase, sphingolipid 1): Z-score 3.08
- 10638: Z-score 3.06
- GPHRA (golgi pH regulator A): Z-score 3.04
- MED10 (mediator complex subunit 10): Z-score 3.02
- JTB (jumping translocation breakpoint): Z-score 3
- GIGYF2 (GRB10 interacting GYF protein 2): Z-score 2.92
- EWSR1 (EWS RNA binding protein 1): Z-score 2.89
- OR4F3 (olfactory receptor family 4 subfamily F member 3): Z-score 1.66
- PRIM2 (DNA primase subunit 2): Z-score -2.25
- RSKR (ribosomal protein S6 kinase related): Z-score -2.52
- CHMP5 (charged multivesicular body protein 5): Z-score -2.79
- VDAC1 (voltage dependent anion channel 1): Z-score -2.85
- VPS35L (VPS35 endosomal protein sorting factor like): Z-score -2.86
- ENO1 (enolase 1): Z-score -2.91
- TRAIP (TRAF interacting protein): Z-score -2.91
- HAUS4 (HAUS augmin like complex subunit 4): Z-score -2.93
- SLC31A1 (solute carrier family 31 member 1): Z-score -2.95
- TCIRG1 (T cell immune regulator 1, ATPase H+ transporting V0 subunit a3): Z-score -2.96
- DHX38 (DEAH-box helicase 38): Z-score -2.98
- WEE1 (WEE1 G2 checkpoint kinase): Z-score -2.98
- RRP15 (ribosomal RNA processing 15 homolog): Z-score -2.99
- STAC3 (SH3 and cysteine rich domain 3): Z-score -2.99
- GET3 (guided entry of tail-anchored proteins factor 3, ATPase): Z-score -3.02
- FOXA2 (forkhead box A2): Z-score -3.02
- SLC22A9 (solute carrier family 22 member 9): Z-score -3.04
- UQCC1 (ubiquinol-cytochrome c reductase complex assembly factor 1): Z-score -3.06
- RPAP3 (RNA polymerase II associated protein 3): Z-score -3.07
- ATOX1 (antioxidant 1 copper chaperone): Z-score -3.09
- ITGA2B (integrin subunit alpha 2b): Z-score -3.09
- NDUFA2 (NADH:ubiquinone oxidoreductase subunit A2): Z-score -3.11
- GOLGA8O (golgin A8 family member O): Z-score -3.13
- P4HB (prolyl 4-hydroxylase subunit beta): Z-score -3.14
- METTL1 (methyltransferase 1, tRNA methylguanosine): Z-score -3.16
- ATXN7L3 (ataxin 7 like 3): Z-score -3.16
- NDUFB5 (NADH:ubiquinone oxidoreductase subunit B5): Z-score -3.17
- SLC25A25 (solute carrier family 25 member 25): Z-score -3.17
- GRSF1 (G-rich RNA sequence binding factor 1): Z-score -3.18
- EPC2 (enhancer of polycomb 2): Z-score -3.18
- HHEX (hematopoietically expressed homeobox): Z-score -3.19
- NDUFA8 (NADH:ubiquinone oxidoreductase subunit A8): Z-score -3.21
- HK2 (hexokinase 2): Z-score -3.24
- GPI (glucose-6-phosphate isomerase): Z-score -3.25
- MICOS10 (mitochondrial contact site and cristae organizing system subunit 10): Z-score -3.25
- MCM3 (minichromosome maintenance complex component 3): Z-score -3.28
- CHD8 (chromodomain helicase DNA binding protein 8): Z-score -3.32
- MCM3AP (minichromosome maintenance complex component 3 associated protein): Z-score -3.37
- PTRH1 (peptidyl-tRNA hydrolase 1 homolog): Z-score -3.43
- DRAM1 (DNA damage regulated autophagy modulator 1): Z-score -3.43
- PABIR1 (PP2A Aalpha (PPP2R1A) and B55A (PPP2R2A) interacting phosphatase regulator 1): Z-score -3.43
- COPS3 (COP9 signalosome subunit 3): Z-score -3.44
- VPS37C (VPS37C subunit of ESCRT-I): Z-score -3.45
- WDR11 (WD repeat domain 11): Z-score -3.46
- RBM39 (RNA binding motif protein 39): Z-score -3.47
- MRPS12 (mitochondrial ribosomal protein S12): Z-score -3.51
- VPS28 (VPS28 subunit of ESCRT-I): Z-score -3.55
- COX17 (cytochrome c oxidase copper chaperone COX17): Z-score -3.61
- RER1 (retention in endoplasmic reticulum sorting receptor 1): Z-score -3.62
- DAZAP2 (DAZ associated protein 2): Z-score -3.64
- ZC3H12A (zinc finger CCCH-type containing 12A): Z-score -3.64
- GFM1 (G elongation factor mitochondrial 1): Z-score -3.66
- COX6A1 (cytochrome c oxidase subunit 6A1): Z-score -3.74
- NDUFB3 (NADH:ubiquinone oxidoreductase subunit B3): Z-score -3.74
- VTA1 (vesicle trafficking 1): Z-score -3.82
- PYURF (PIGY upstream open reading frame): Z-score -3.87
- ZBTB2 (zinc finger and BTB domain containing 2): Z-score -4.34
- RHBDD2 (rhomboid domain containing 2): Z-score -4.57
- STARD3NL (STARD3 N-terminal like): Z-score -5.03
- PLSCR1 (phospholipid scramblase 1): Z-score -5.04
- BRI3 (brain protein I3): Z-score -5.07
- MOSPD2 (motile sperm domain containing 2): Z-score -5.66
- STARD3 (StAR related lipid transfer domain containing 3): Z-score -6.15
